Organism: Homo sapiens
Source: Enrichr library L1000 Kinase and GPCR Perturbations
Set type: genes differentially expressed after knockdown, knockout, mutation or overexpression of the named gene
Resource: https://clue.io/

Up-regulated or higher (300):
AANAT, ABHD18, ABLIM1, ACP2, ACTB, ACTL7A, ACTR1A, ADAMTS13, ADM2, AGRP, ANKS1A, ANTKMT, AP5S1, APOO, ARHGEF2, ARL4D, ARR3, ASCL3, ATG10, ATP10A, ATP1B2, ATXN7L1, BAG5, BCAN, BORCS8,
BRINP3, C1orf56, C22orf31, CA5A, CACNA1B, CADM1, CALML3, CAMK2A, CANT1, CASP9, CBX8, CCDC15, CCDC30, CCDC40, CCDC57, CCIN, CCT6A, CD300C, CDH1, CDKL5, CEACAM3, CFAP410, CFAP74, CFL1, CHAF1A,
CHD5, CHRNA2, CHRND, CHRNE, CLOCK, CMKLR1, CNTN2, COQ7, CPLANE2, CRCP, CROCC, CTNNA3, CTSV, CYCS, CYP2C19, DAZAP1, DCT, DDX1, DDX31, DHODH, DHX35, DKFZP434A062, DKFZP547G183, DNAH17, DNAI1,
DPH5, DSG3, DUS2, DYNC2I1, ECHDC3, EFNA5, EFR3B, EIF3I, ELL, EPB41L5, EPHA3, ERCC1, EVL, FAAP24, FAM182B, FARP2, FARSA, FBXO24, FBXW2, FEM1C, FER, FGF8, FOXJ1, FRG1, GABRB2,
GAS8-AS1, GBF1, GBX1, GCKR, GJA8, GRIN2C, GRPR, GTF2A1, HAND1, HEYL, HIRA, HMOX2, HPS6, HS3ST1, HTR3B, HYDIN, IBA57, IFT122, IL1RAPL1, IL25, IL36G, INE1, INPP5B, INSRR, IQCK,
ISG20L2, KCNJ1, KDM8, KHSRP, KIR2DS3, KLHL28, KLHL35, KRT32, KRT38, KRT8, KRT85, KSR1, LAMA1, LARGE1, LARS2, LGALS9, LIMK1, LOC100131532, LOC647070, LRRC31, LRRC40, LSM6, LYPLA2P1, MAK, MBD4,
MC5R, MCCC2, MDN1, MGAT3, MGC2752, MGRN1, MIER2, MKLN1, MLANA, MMP11, MRPL24, MTCH2, MTNR1B, MTREX, MUS81, MVK, MYO10, MYO15A, MYOD1, NCALD, NCAPH2, NDOR1, NDUFAB1, NDUFAF4, NDUFB7,
NDUFS3, NFIC, NKX3-2, NMUR1, NPAS2, NPTXR, NTRK3, NUCB2, OCRL, OR2S2, OR7E24, OSBPL1A, OVOL1, P4HB, PAM16, PAX4, PDE4C, PFDN6, PGK1, PHLDB1, PI3, PIK3C2A, PIK3R2, PKNOX2, PLAAT2,
PLEKHJ1, PLPPR3, POFUT1, POLR2H, POLR3E, POP1, PORCN, PPID, PRDM12, PRDM8, PRKCG, PRM1, PRPF31, PRRC2A, PYCR3, QPCTL, RAB4A, RAI1, RECQL5, RFPL3, RIMS1, RNF167, RPA4, RPL13, RPL24,
RPS16, RPS2, RPS23, RPS25, RPS29, RPS3A, RRN3P1, RUVBL2, RYR2, SEMA3G, SEPTIN2, SGK1, SH2B2, SH2D1A, SHPK, SHTN1, SLC13A2, SLC46A3, SLC67A1-AS, SLC6A7, SMAD5, SNRPA, SNX29, SOX3, SPN,
SSTR2, STAMBP, STX1A, SYT12, TBL2, TCAF1, TCOF1, TCP11, TESK2, TF, TGIF2, TLX1, TMEM14B, TNFSF14, TNK2, TOP3A, TPSG1, TTC38, TUB, TUBA3C, TULP1, TULP2, TYR, TYRP1, UBE2H,
UCHL5, USO1, USP2, VEZT, WARS2, WDR25, WDR46, WDR76, WIZ, WNT2B, WNT6, WRN, XPNPEP1, YIF1A, YY2, ZBTB22, ZBTB7A, ZC3H7A, ZC3H7B, ZCWPW1, ZNF337, ZNF551, ZNF587, ZNF787, ZSCAN32

Down-regulated or lower (300):
IL12B, DNAJC9, ENOPH1, KRT84, TLR8, RAB4B, LMAN2L, PRDM1, NRDE2, CERNA1, AREL1, SP4, AMT, FSCN2, PCYT2, STAMBPL1, RIF1, FLJ13224, CYP3A4, OGG1, SMG5, CCL16, DSN1, IFNA17, LRRC14,
KIF24, NUFIP1, HPSE2, ADAM29, CCDC144A, TEX13B, ZDHHC3, VENTXP1, TRAF1, KCNJ15, PAWR, DERL1, SMURF1, OR1G1, NMRK2, IBSP, INHBB, ATP6V1D, ATAD2B, MYL3, TSBP1, NIN, RFX3, MST1, SPEN,
BAIAP2L2, RNASEH2A, MBNL2, DCAF17, IFNA1, H2AC11, SP3P, SENP5, EEF1E1, KRTAP4-7, GTF2A2, KCNJ13, HSPA4, TBKBP1, CFAP43, ZNF134, MAGI1, LMO7, ITGB8, ESF1, NOX3, H2BC17, SMPD1, SEMA3E, PREX2,
DUS4L, PMCHL1, GNG13, DUSP8, CHML, BCAP29, SENP3, HHAT, FAM135A, KRT36, ARAP3, KIN, PPP6C, SLC4A1AP, LOC1720, COQ2, NSUN7, KIF1C, TMED5, PCDH11Y, MNAT1, RND2, IL3, TAS2R7, GCM2,
CYP2U1, PKD1L1-AS1, IGH, SLC15A1, SLC2A4, ARID4B, ZNF254, SLC5A7, AMOT, POU4F2, RPIA, SLC18A1, AVL9, VPS33B, BRF2, MDH2, ABCB6, RFPL1, EGFL6, KRTAP2-4, TTTY2, DHPS, FTL, IL5, SPATA31C2,
HECW1, IL22, DIAPH3, COQ6, EFCAB14, PTH, ARHGAP24, JAK2, RND3, MCOLN3, KPNA3, ZMYM5, POU3F1, VPS28, USP14, USH2A, SMAD3, SPINT3, SMARCAL1, TNFSF8, PVR, CHRNB4, CSTF2, ST13, ANKRD34C,
PER1, MMP20, MIA2, BORA, OTULINL, NAA16, MGAT5, ZNF200, LOC100127886, SMG9, MYL6B, IST1, KLHL7, RUNX1, SPACA9, UBE2A, DOCK5, DCUN1D1, H4C2, LARP4B, EFEMP2, OLAH, GNGT1, MGC4859, MAPKAPK5-AS1,
SBSPON, AP4E1, NSD3, LOC51145, P2RX3, EXOC6B, KDM4D, LAG3, IL10, PPP3CB, RAVER2, TEX12, USP53, TRPM6, HPR, DMC1, HEXA-AS1, APLNR, SCCPDH, PRDM9, CLCA3P, PIGL, TIMM23, SLC7A1, H1-2,
OR3A1, TTI2, AP2B1, TMEM156, MRM1, POLQ, KNL1, CTAGE1, SLC22A2, ZCCHC10, PRR14L, CNTNAP2, SPO11, RTN4, LOC730227, SCN11A, ITGB5, CRYBA1, KIR3DX1, RANBP9, TMEM109, GCM1, DCLRE1A, H4C6, CCDC86,
CD28, CNPPD1, TMOD2, CALCR, ERGIC3, MTSS1, IL26, SH2D3A, OSGIN2, RNF2, DDX19A, SLC22A17, SQSTM1, RBM34, CTNNA2, NEUROG1, DUOX1, IFNA5, METTL3, TNFRSF11B, FABP2, H3C10, YIPF4, COG5, MMRN1,
HPS1, H2BC11, L3MBTL1, TBX4, SIGLEC8, CETN1, OR1E1, PBRM1, PADI4, GNAT3, ADAMTS20, PPEF2, VPS13B, ENDOU, CAD, LINC00837, MSH4, KCNV2, ANKRD12, RPS13, H2AC16, SLC2A11, RXRB, H3C2, EZH1,
MBL1P, DHX57, ZNF674, DKFZP434C153, GNRHR, CATSPERZ, THSD7A, LIME1, PCDHGA10, SLC25A32, MTHFS, CA5B, CABYR, LTN1, CPLANE1, DHX30, MAP7D3, HSD17B3, DOK4, PARD6B, FOXN3, GARRE1, ZFTRAF1, ZFP30, N4BP2L1

Gene set: EDNRB knockdown 96h MCF7
